Organism: Homo sapiens
Source: Harmonizome dataset LINCS L1000 CMAP Signatures of Differentially Expressed Genes for Small Molecules
Set type: small molecule perturbation
Association: gene-small molecule associations by differential expression of gene following small molecule perturbation
Measurement: gene expression by L1000 assay

Increased expression (34):
DHCR24 SQLE CAMK2N1 FABP7 NSDHL CEACAM6 TXNIP CEACAM5 SLC2A6 SC5D MSMO1 DHCR7 ALDOC ECM1 CRABP2 IDI1 KLK10 FGFBP1 FASN 1060P11.3 FDPS FDFT1 HMGCR HMGCS1 DDIT4
BTG2 DUSP5 S100A8 CYP51A1 INSIG1 IL32 GLUL ACAT2 KRT6A

Decreased expression (4):
- ACTN1 (actinin alpha 1)
- PLAGL1 (PLAG1 like zinc finger 1)
- TFRC (transferrin receptor)
- UCHL1 (ubiquitin C-terminal hydrolase L1)

Gene set: BRD-A15530910_-666_MCF7_24.0_h_10.0_um
